Organism: Homo sapiens
Source: Enrichr library L1000 Kinase and GPCR Perturbations
Set type: genes differentially expressed after knockdown, knockout, mutation or overexpression of the named gene
Resource: https://clue.io/

Up-regulated or higher (300):
AAK1, ABCC9, ACOXL, ACSL6, ADAMTS20, ADCY10, ADCYAP1R1, ADGRV1, ADRA1A, AFF2, AGBL3, AKIRIN2-AS1, AMELX, ANKRD26, ANKRD36BP2, ANKS1B, AOC2, AP4E1, APC, ARHGEF12, ASCL2, ATF7, AVPR1A, B3GALT1, BAIAP2L2,
BBS7, BCAN, BCO1, BICDL1, BLTP3B, BPESC1, BTRC, C5AR2, CACNB2, CADPS, CATR1, CBLL1, CCDC121, CCDC144A, CD28, CDH20, CDK13, CDK5R1, CDSN, CEP152, CEP41, CERNA1, CFAP68, CHMP6, CHRNB3,
CHRNB4, CNTN5, COA1, CPLX2, CSRNP3, CT62, CYP3A43, DGKE, DHX34, DIAPH3, DLGAP1, DLGAP2, DNAJC28, DRD3, EIF5A2, EML3, EPB41L4A-DT, ERP44, EXOC7, EYA3, FAABTP, FAM13C, FAM204A, FAM224A, FAM76A,
FBXL18, FBXO11, FBXO4, FGF12, FGF8, FOXE3, FUT9, GABRG3, GAD2, GAN, GARNL3, GCM2, GDNF, GLOD4, GLRA3, GNGT1, GNL3LP1, GNRHR, GP5, GP6, GPLD1, GPR75, GTPBP10, GYS2, H2AC15,
H2BC11, H2BC14, H2BC3, H3-4, H4C13, HCG4, HDAC6, HES2, HEXA-AS1, HNRNPA3P1, HS3ST3B1, HUWE1, ID2B, IDS, IFNA6, IFNA8, IL17A, IMPG1, INVS, IST1, KALRN, KCNJ13, KCNK13, KCNK7, KCNV1,
KDM4D, KIAA0087, KIAA1549L, KIF24, KNL1, KRTAP2-4, KRTAP4-7, KRTAP9-9, LHCGR, LINC00588, LINC00837, LMTK2, LOC100127886, LOC100130331, LOC100130354, LOC100131298, LOC100505960, LOC1720, LOC400084, LOC646934, LPA, LRRTM4, MAPK4, MAPK8IP1, MAU2,
MCF2L2, MGAT4C, MGC13053, MLL4, MLLT10, MLNR, MROH9, MTRF1L, NAG18, NFKB2, NFRKB, NOL10, NOP14-AS1, NOTCH1, NOX3, NPHP1, NRDE2, NRF1, NRXN1, NSUN7, NUDT7, NUP188, OPN1SW, OR11A1, OR1E1,
OR2B6, OR2J2, OR2J3, OR7A10, OR7C1, OR7E87P, OXCT1, P2RY1, PATZ1, PBRM1, PCDH11Y, PCDHA2, PCDHB17P, PDC, PDE12, PDE6C, PDE6H, PDK3, PDPR, PDS5B, PHF14, PHLPP1, PIN1P1, PIWIL1, PKD2L2,
PLCH1, PML, POU2F3, PPARA, PPARD, PPFIA3, PPP4R3B, PRO2012, PTH, PTPN21, PTPN22, QSER1, RAB9BP1, RAD21L1, RAD51B, RARS2, RASAL2, RAVER2, RBM26, RBMXL2, RFPL1, RGS12, RGS19, RNF2, RPL32,
RPL37, RPS27A, RPS3A, RXFP3, SATB1, SBNO1, SCN2B, SLC19A1, SLC4A10, SLC5A7, SLITRK2, SMAD5-AS1, SMAD9, SMC4, SMIM2, SNRNP200, SOX30, SPATA31F2P, SPICE1, SPO11, SSX2IP, STAMBPL1, STAP2, SUPT7L, SUV39H2,
SYCE1L, TAF13, TAS2R7, TAS2R8, TAT, TBL1Y, TBR1, TBX1, TCHH, TEX12, THAP9, TLR4, TLX2, TMEM94, TMOD2, TNFSF11, TNNI3K, TP53AIP1, TPT1, TRPC3, TRPC5, TTTY2, TUT4, UNC93A, USH2A,
VENTXP1, VHL, VPS53, WDHD1, WDR59, WRNIP1, XCR1, ZBTB14, ZBTB33, ZBTB7C, ZMYM5, ZNF10, ZNF208, ZNF234, ZNF355P, ZNF362, ZNF391, ZNF41, ZNF484, ZNF549, ZNF674, ZNF682, ZNF780B, ZNF80, ZNF81

Down-regulated or lower (300):
IGF2-AS, CANT1, KIR2DL2, PRY, DDX49, PYY2, AGAP2, GLP2R, SFT2D2, DRP2, POM121L2, ADAM30, KCNJ5, ARSD, MYT1, CRYGA, NCR1, CDC45, PLAAT2, RANBP1, GPR135, HYDIN, AAAS, SPTBN4, ZNF335,
NUSAP1, PSG7, RPL27, DGCR11, FAM182A, C1orf105, RHO, MAP1A, SIT1, DNAH6, ARHGEF15, SGK2, BOK, DUX1, CATSPERZ, HNRNPUL2, REEP2, MIR622, TSPY1, H1-1, RGSL1, RBM19, SLC4A5, ASIC4, TFDP3,
HTR1D, ITGAE, RBPJL, FLJ11292, CARD10, DNAAF8, YLPM1, PRR14L, CTRC, SNED1, SYT12, FOXO4, HOXA6, APOBEC2, CHMP4A, CHRNE, GART, ELK1, CBY1, BCAT2, SCIN, CACNA1F, CEND1, AARSD1, GJD2,
BTN2A3P, CASR, SPDEF, NT5M, NUP88, CROCCP3, SLC1A6, IK, PYGO1, PRKACG, GPR32, APC2, CRYGC, POU6F1, KCNQ3, LYZL6, ELAC2, RRM2, KRT37, LRRC75B, MTNR1B, LCN1, PAX7, STUB1, SHANK1,
PCNX2, FGF16, FSTL4, SCAND2P, ECE2, SLC5A2, CIB2, SLC1A7, C3orf36, HIF1A, OTUD7B, NCR2, MUC3A, ULBP1, PGK2, CNR2, CHRM4, KCNJ9, OXCT2, RPS14, CLDN9, NOS1, NDOR1, KCNE1, SLC13A4,
MYBPH, NHERF4, KIR2DL1, COPE, CRYGB, GTF2A1, GPATCH3, PAPPA2, TSNAXIP1, AVPR1B, LENEP, LLGL1, KRTAP5-9, MED20, LMAN1L, OPRD1, B3GAT1, HROB, PES1, SYNGR4, ANXA2, GFER, HNF4A, FBXW10B, CHAF1A,
TBL2, GJA8, NOVA2, IVD, DRICH1, PCDHGA9, DRC11, DENND6B, LIMK1, DOHH, RNH1, OR2S2, TMEM109, GFRA3, TULP2, UBXN6, GBX1, PRR34, PHLDB1, PDE6G, ALX3, DOCK5, LOC80054, LOC100129648, PACC1,
HAPLN2, CD84, DPF3, DNPH1, G6PC2, FGF23, SLC11A2, IL36A, CRYBA4, HTR6, GRIK3, TRBC2, MC3R, C13ORF41, PSG1, ERCC4, MAGEC2, GSTT4, LMX1B, CLCN1, POLL, EXOSC7, CAMK1G, CCDC134, CRHR1,
NSD3, MGAT5, PKD1L1-AS1, VRK3, CNTN2, SAA3P, LRTM1, GABRR2, CCZ1, KIR2DS1, SLC30A5, MKRN7P, ATF6B, ACHE, UGDH, LPAL2, IBA57, CETN1, CCDC28B, KIR2DS5, ERICH1, TRIM62, YJU2, MRM1, SLC25A20,
C1orf159, ENOPH1, CACNG5, NR2F6, OR12D3, CRTC1, KCNH4, UCP3, ZNF688, HAP1, ACKR2, SLC5A4, ACTL7B, OR2F1, USP5, AMN, ACVR1B, VPS13B, ZNF280B, CACNB1, SPSB3, TCP10L3, HCG4B, SLC9A3, HCG9,
SLC12A3, MTHFR, TFAP4, IL12RB1, SIRT3, ATXN8OS, AMHR2, CACFD1, IGHG1, H2AP, CHRM5, GNAT1, KIR2DL3, MIER2, NAA11, CRCP, MYCNOS, PLA2G2E, ESS2, CD6, ZNF324B, GIPR, PLSCR1, RDH8, LYPLA2P1,
CCDC33, TEX13A, TNK2, CENPO, MADCAM1, STK11, RNASEL, IGHA1, OR2H1, NR6A1, BMP10, GUCY1B2, SYP, TSSK1B, CCDC57, TNR, GUCA1B, FGF6, MTMR8, RGS6, CRYBB2, AP3B1, TBC1D29P, FGF21, SLC34A1

Gene set: PRKCA knockdown 96h HCC515
